Silenced gene: ZNF446
Species: Homo sapiens
Database: CM4AI KOLF21J CRISPRi Gene Perturbation Atlas, Harmonizome

Up-regulated genes (235):
ABHD12, ACAD11, ACP7, ACSF2, ADAM21, ADRB2, AGXT2, ALDH1B1, ALDH3B1, ALOXE3, AMER2, AOC1, APOBEC3G, APOBEC3H, ARHGAP11A, ARRB1, ASAH2, ASXL1, ATG101, AVPR1B, BABAM2, BARX2, BPIFC, BTN3A1, BTNL8,
C11orf87, C1QTNF9B, C2CD4A, C2orf66, C6orf118, C7, C9orf152, CA1, CALHM5, CCDC82, CCNA1, CD19, CD1D, CD209, CD27, CD79A, CDHR4, CDHR5, CDKN2AIP, CEBPA, CEP128, CFAP184, CFAP45, CFHR3, CFHR5,
CHRDL2, CHRFAM7A, CHRNA6, CLDN16, CLEC14A, CLEC9A, CMKLR1, COX8C, CRYGC, CSH2, CX3CR1, CYP26C1, DAPK1, DENND2D, DEPDC7, DMRT2, DNAAF8, DUOX1, DYDC1, EIF4A2, ENTPD3, EPPIN, ETV7, F11, F5,
FAM149A, FAM167B, FAM181B, FAM186A, FAM50A, FBXO40, FBXW5, FCMR, FLRT3, FPR2, FZD1, GAB3, GAGE10, GALNT10, GALNT2, GALNTL5, GASK1B, GCNT1, GFAP, GID8, GOLGA6D, GOLGA8N, GPATCH4, GPR151, GPR33,
GPR34, GPR83, GRAPL, GRPEL2, GYPB, H2BC12L, HTRA4, IGF2BP2, IL1R1, IL22RA2, IL34, INHBC, JAML, JCHAIN, KATNA1, KLHL6, KLK11, KLK3, KRTAP13-4, LCN12, LDB3, LDHAL6B, LGALS14, LMO1, LOC728743,
LRRD1, LRRK2, LTA4H, LY6G5C, LY6K, LY96, MALT1, MAP1LC3C, MUSK, MYH6, NECTIN4, NFILZ, NHERF1, NHLRC1, NIM1K, NISCH, NOD2, NXPE1, OAT, OAZ3, OR51B5, P2RY6, P4HB, PASD1, PATE2,
PCDH8, PCDHGB4, PDE6A, PDE7B, PEAR1, PHF24, PLA2G4D, PLA2G6, PNLIPRP1, PNOC, POF1B, POTEF, PPBP, PRB1, PRDX6, PROCA1, PRR20G, PSKH2, PVRIG, RAB31, RAB43, RASA3, RASSF10, RELN, RGCC,
RGPD3, RIMBP2, RNF113B, ROCK1, RTN4RL1, S100B, SEC14L3, SECTM1, SERPINB2, SETBP1, SH2B2, SLC46A3, SLC6A2, SLC6A20, SLX1A, SMCHD1, SMIM45, SMLR1, SNX27, SOX21, SPDYE6, SPINT3, SPMIP11, SPTSSB, SRMS,
SRPX2, STAP1, STKLD1, SULT1A3, TARM1, TES, TEX53, THSD8, TIAL1, TIGD3, TKT, TM4SF19, TMEM40, TMIGD1, TMPRSS4, TOM1L1, TPPP3, TRPT1, TRPV6, TSPAN32, TUBA4B, UBE2W, UGT2B4, VN1R2, VTN,
VXN, WFDC13, YAE1, ZAP70, ZC3H12D, ZCCHC18, ZFC3H1, ZNF276, ZNF99, ZSCAN32
